CPC008 VCAP 6H-ncgc00167398-02-10.0
Homo sapiens, Enrichr library LINCS L1000 Chem Pert

Set type: genes differentially expressed after treatment with a drug or compound
Resource: https://clue.io/

Up-regulated or higher (147):
EDA2R GFI1 ABCA1 BICD2 EML3 CCR3 CALM3 SOD2 COL8A2 RFPL2 DICER1 INVS BAG4 PLXDC1 FOXC2 ALDOB ARL2BP ANKRA2 RITA1 RFC2 SKIC2 AKAP8L ASRGL1 APPBP2 MBNL2
XBP1 CD81 KCND3 ZNF586 ERLIN1 AKAP9 MYLK ATG4B ANKRD12 TMEM97 HOMER2 AMT APEH HADHA CASKIN2 SIKE1 CNTN1 CXXC1 ATP5MJ MAIP1 SPPL2B RRP8 FH DCAF10 BSPRY
SPINK2 RPL39L CLN3 LOC100170939 PLSCR2 HSPH1 FABP5 RPAP1 CEACAM7 RPA1 RGS5 B3GALT1 SSTR3 HFE CRY2 STIMATE SQLE SLC22A1 CRBN FAM107A CCL25 PLXNA1 AMZ2 CACNA1I JUN
RFX1 C2CD5 COL11A2 CYLD EPB41L2 NQO2 METTL4 ADH5 SMG7-AS1 PRDX6 PRX MPC2 ALDH18A1 BTN3A3 CENPC PPARG FANCL ITGA2 GAS2 CNGB3 PHGDH RPL18 DVL1 DTL CRK
CHAF1B CFTR NREP KLHL21 HSP90B1 LOXL1 PRKCQ BNC2 POLG2 HNF4G RETREG2 EP300 UBE3B REG1CP CALU CRISP3 LYRM1 CXCR1 NOC2L ERGIC3 TMEM258 DDX18 GRID2 H3C11 CEP97
NPEPL1 C11ORF48 SRC RBM15B MELK CRB1 CLDN7 PKLR PTK2B STX1A SLC3A2 SYNGR3 NTRK2 RNF34 CDHR1 AURKA ZW10 APOE GLRA3 CCNF CALM1 ADAMTS7

Down-regulated or lower (59):
GTF3A, ZNF451, YRDC, CLEC1B, TFEB, GABBR1, NR2E3, BIN3-IT1, CMPK1, ZSCAN16, KLK8, RNMT, LST1, APRT, ANKRD26, CBX8, KLK13, ZNF492, ZZEF1, ZYX, FERMT2, IDH3G, TRAM2, DUSP3, NPR1,
CPA2, CACNB2, ANGPTL4, AGPAT1, PLXND1, BRD3OS, ZSCAN12, CDC42, CTRB2, GJD2, CRLF1, BCL6, NR3C1, LMX1B, ZNHIT6, CTSE, QTGAL, KRT31, ZNF79, CAMLG, CPNE3, ALDOA, HUS1, ARL4A, ADA,
TOR1AIP1, IGFALS, COX7C, ZNF10, SNTB2, OGFOD3, H4C4, IRF5, PPP2R5D
